3hr moxisylyte
Rattus norvegicus, Enrichr library TG GATES 2020

Set type: genes differentially expressed in rat or human cells and tissues after a compound
Resource: https://toxico.nibiohn.go.jp/english/

Genes (458):
Aass, Abcb1a, Abhd15, Acer2, Actn1, Acvr1, Adgrf5, Adh4, Adipor2, Agxt, Akap8l, Alas1, Aldoa, Alpl, Amacr, AMD2, Ammecr1l, Amotl2, Anks4b, Antxr2, Apobec1, Apol9a, Por, Arhgap12, Arhgap6,
Arl4a, Arrdc3, Arsb, Asl, Atp1b1, Atxn1l, Atxn7l1, Axin2, AY036118, B3gnt2, B4galnt1, Bag5, Baiap2l1, Baz1a, Bcar3, Bcl6, Bcl6b, Birc2, Bmf, C11h21orf91, C14h5orf52, C5l1, Card10, Cblb, Ccdc6,
Ccng1, Cdc37l1, Cdc42ep4, Cdk2ap2, Cdkn1a, Cebpz, Cenpf, Cep70, Cers6, Cfap20, Cgn, Chd1l, Chd7, Chka, Chn2, Cidea, Cipc, Cish, Cldn25, Clec4a1, Cobl, Coq10b, Cpap, Cpt2, Crebrf,
Csnk1d, Ctdspl, Cxcl11, Cxcl12, Cyp26a1, Cyp3a9, Cyp51, Dact2, Dapk1, Dapk2, Dbt, Dcaf13, Ddi2, Ddx21, Depdc7, Dgkq, Dipk1c, Dipk2a, Dusp1, Dusp5, DYNLT1A, Edc3, Edem1, Eef1e1, Eepd1,
Egr1, Eif1a, Ell2, Enc1, Epha2, Eva1a, Exoc8, Fabp7, Fads1, Faxdc2, Fbxl17l1, Fbxo5, Fdft1, Fdps, Fkbp5, Fmo2, Fmo3, Fnip2, Foxa3, Foxh1, Foxo1, Foxp1, Fzr1, G0s2, Gadd45g,
Galnt1, Gbp2, Gclc, Gemin4, Glcci1, GM28035, Gmps, Gnl3, Got1, Gpatch4, Gpr146, Gpsm2, Gpt2, Gramd2b, Gramd4, Grem2, Gtpbp4, Gucy1b2, Gzmk, Hck, Hdhd3, Hecw2, Helz2, Herpud1, Hes1,
Hes6, Hhex, Hivep1, Hjv, Hmgcs1, Hnrnpdl, Hsd17b7, Hyal2, Ifit2, Il17ra, Il1a, Il1r1, Il1rn, Il6r, Inhba, Inmt, Inpp5f, Irf6, IRGM1, Irgm2, Irs2, Irx1, Isg15, Itga5, Itga6,
Itpr1, Itsn1, Ivns1abp, Jam2, Junb, Kcnj8, Kdsr, Khnyn, Kif11, Kif21a, Klf10, Klf11, Klf12, Klf13, Klf15, Klf2, Klf9, Klhl25, Kti12, Lama3, Lamc1, Ldlr, Lilra5, Lima1, Lims2,
Lin7a, Lmcd1, Lmnb1, Lmo4, LOC100911033, LOC102546432, LOC102546784, LOC102550246, LOC102553917, Lpin1, Lratd2, Lrp3, Lrrc28, Lrrfip1, Lysmd2, Lyst, Mad2l1bp, Mak16, Map4k4, Mapk6, Marcks, Mast4, Mb21d2, Mbnl2, Mcm10,
Meis1, Meis2, Mest, MFSD14A, Mical2, Mid1ip1, Mknk2, Mphosph10, Mrpl47, Mrps33, Msmo1, Mt2, Mtmr7, Mtrf1l, Mtss1, Mvd, Myc, Myo1b, Myorg, Mysm1, N4bp2l1, Nab2, Nat8f4, Nav2, Ndufaf4,
Nectin2, Nedd9, Net1, Nfat5, Nfe2l2, Nfib, Nfil3, Nfkbia, Nfyb, Nifk, Nmrk1, Nnmt, Nol8, Nolc1, Nr1d1, Nr1d2, Nr1i2, Nr3c1, Nr5a2, Nrip1, Nupr1, Oaf, Onecut1, Onecut2, Omd,
Otud1, Pak1ip1, Pald1, Palm2akap2, Palmd, Paqr9, Parp14, Pcdh20, Pcp4l1, Pcsk6, Pcsk9, Pde4dip, Pdgfrb, Pdk4, Pdzrn3, Pex11a, Pfkfb1, Pgam5, Phlda3, Phldb2, Pigu, Pik3ap1, Pitpnm2, Pkdcc, Pkp2,
Pla2g12a, Pla2g4a, Pld1, Plekhb1, Plekhf1, Plekhm3, Polg2, Ppara, Ppargc1b, Ppcs, Ppfibp2, Ppm1l, Ppme1, Ppp1r21, Pprc1, Pptc7, Prc1, Prelid2, Prep, Prkab1, Prkag2, Prodh1, Ptpdc1, Pxmp4, Rabgef1,
Rad17, Rapgef5, Raph1, Rarb, Rassf3, Rbm18, Rcbtb1, Retreg1, Riok2, Rnf125, Rnf144a, Rnf144b, Rnf8, Rnmt, Rprm, Rreb1, Rsrp1, Rtn4rl1, Rtp3, Sash1, Sbk1, Sdc4, Sdr42e1, Sds, Sema6a,
Serpina7, Serpinb9, Sertad1, Sfxn5, Sgk1, Sgms1, Sgpl1, Sh3gl3, Sh3tc1, Shld2, Slain2, Slc10a2, Slc12a7, Slc16a10, Slc19a2, Slc1a4, Slc25a15, Slc25a25, Slc25a29, Slc25a32, Slc25a33, Slc2a1, Slc34a2, Slc41a3, Slc49a4,
Slc6a6, Slfn3, Smtn, Snap23, Snapc5, Socs2, Sowahc, Sox6, Spast, Spice1, Sppl3, Spring1, Spryd7, Spsb1, Spsb4, Stard13, Stat3, Stx2, Dst, Svil, Syne1, Taf4b, Tbc1d14, Tceal1, Tcf19,
Tcf7l2, Tcp11l2, Tdo2, Tent2, Tent5c, Tgfb3, Thoc5, Timm8a1, Tjp2, Tjp3, Tle1, Tnfaip8l1, Tnfrsf9, Tollip, Tom1l2, Top2a, Tppp, Trappc10, Trib1, TRIM34B, Trim36, Trim5, Trmt61a, Tsc22d1, Tsr1,
Ttc7b, Tuba4a, Tubb6, Ubac1, Ube2b, Ube2c, Ube2g2, Ugt2b, Usp2, Utp25, Vasn, Veph1, Vgll4, Wasl, Whamm, Wsb1, Xbp1, Xiap, Zbtb35, Zcchc12, Zcchc24, Zeb2, Zfhx3, Zfp189, Zfp354a,
Zfp385b, Zfp568, Zfp612, Zfp639, Zfp697, ZFP750, Zfp770, Znrf2
